Organism: Homo sapiens
Source: Enrichr library LINCS L1000 Chem Pert
Set type: genes differentially expressed after treatment with a drug or compound
Resource: https://clue.io/

Up-regulated or higher (35):
- AASS (aminoadipate-semialdehyde synthase)
- ADH5 (alcohol dehydrogenase 5 (class III), chi polypeptide)
- AK2 (adenylate kinase 2)
- AP2S1 (adaptor related protein complex 2 subunit sigma 1)
- AQP1 (aquaporin 1 (Colton blood group))
- ARID4B (AT-rich interaction domain 4B)
- CARMIL1 (capping protein regulator and myosin 1 linker 1)
- CCL25 (C-C motif chemokine ligand 25)
- CCND1 (cyclin D1)
- COL10A1 (collagen type X alpha 1 chain)
- COPZ2 (coat protein complex I subunit zeta 2)
- DNAH6 (dynein axonemal heavy chain 6)
- ELAC2 (elaC ribonuclease Z 2)
- GTF2E2 (general transcription factor IIE subunit 2)
- GYS1 (glycogen synthase 1)
- HEMK1 (HemK methyltransferase 1, mitochondrial release factors N(5)-glutamine)
- HSP90B1 (heat shock protein 90 beta family member 1)
- IER3IP1 (immediate early response 3 interacting protein 1)
- IGHM (immunoglobulin heavy constant mu)
- IL16 (interleukin 16)
- ITGB3 (integrin subunit beta 3)
- LAP3 (leucine aminopeptidase 3)
- MTERF3 (mitochondrial transcription termination factor 3)
- NPTN (neuroplastin)
- NR2F6 (nuclear receptor subfamily 2 group F member 6)
- PMPCA (peptidase, mitochondrial processing subunit alpha)
- PPP2R5B (protein phosphatase 2 regulatory subunit B'beta)
- PTK2B (protein tyrosine kinase 2 beta)
- PTPRF (protein tyrosine phosphatase receptor type F)
- RAD50 (RAD50 double strand break repair protein)
- SMNDC1 (survival motor neuron domain containing 1)
- TAF1A (TATA-box binding protein associated factor, RNA polymerase I subunit A)
- TAFAZZIN (tafazzin, phospholipid-lysophospholipid transacylase)
- TCERG1 (transcription elongation regulator 1)
- ZNF91 (zinc finger protein 91)

Down-regulated or lower (4):
- CPS1 (carbamoyl-phosphate synthase 1)
- EBP (EBP cholestenol delta-isomerase)
- ERG28 (ergosterol biosynthesis 28 homolog)
- IDH2 (isocitrate dehydrogenase (NADP(+)) 2)

Gene set: CPC006 A375 6H-menadione-10.0
